EMF-BCA1-57
Homo sapiens, Enrichr library LINCS L1000 Chem Pert Consensus Sigs

Set type: genes differentially expressed after treatment with a drug or compound
Resource: https://maayanlab.cloud/sigcom-lincs/#/Download

Up-regulated or higher (247):
NSG1, MALL, INHBA, TTC19, SRGN, SSR4, SLC30A1, AIMP2, CDH2, CFB, GGCT, EGR3, LAPTM4B, CALML3, FABP1, IFITM2, PBLD, GREM1, PSAT1, TPBG, IFI27, FABP4, EAPP, LDB2, RNF43,
GGH, ECM1, IFI44L, RNASE1, PLCB3, PLK1, CLEC11A, NETO2, ADAM19, CLIC5, REG1B, GSTM5, ITK, ESR1, COL14A1, C7, VDR, GPR171, ADGRG2, BCHE, BEX3, SS18L1, ZBTB20, FEZ1, MFAP4,
ANK2, PSIP1, PHLDA1, PPIF, NR2F6, TIPARP, ITPRID2, WT1, TLR4, SERPINE2, GATM, THBS1, ADIRF, SPON1, COL6A1, LGALS3BP, TSPAN7, ABCA8, CPT1A, PLEKHA5, TUBB6, ZIC1, LAMA3, IL11RA, RBP1,
NMI, MT1E, OXTR, QPRT, STK10, SERPINA1, PXMP2, JPT1, RESF1, MYH10, IFI35, ADD3, TYR, ITGBL1, TYRP1, ANPEP, BST2, THBS2, CALB1, IFIT1, CDC25B, GOLT1B, MUC16, MLPH, IFITM1,
IFITM3, COQ8A, GSTA4, AREG, DLD, TP53I3, SLURP1, MT1F, PRDX6, CHN2, CYP3A5, CEP170, ZSCAN31, CD99, CSRP1, DLC1, MCM6, G0S2, TSNAX, MT1G, GALNT10, TCN1, ZC3H13, LAMC2, GRAMD2B,
NKG7, CRIP2, LPXN, AADAC, DPYSL3, SCGB2A1, MOK, RGS4, TSPAN4, JADE2, FHOD1, POU2AF1, PLIN2, LCN2, LYPD1, PER3, FLNA, MT2A, DUSP6, UGT2B17, RCOR1, OLFML3, LMO2, EPHB2, MT1HL1,
PRKCQ, DCPH1, SLC39A4, LAGE3, LSM5, JCHAIN, LONP2, HPGD, SPINK1, DEFA5, ITM2C, CADPS2, UPP1, CAV1, FGFR1, REG1A, CCNG1, SLC20A1, SMC1A, CXCL12, MEIS1, GRAMD1C, STEAP1, BTG3, REG3A,
ARPC1A, CAPRIN2, SELL, PLAT, SCG5, SPOCK2, COL6A2, MDK, SAMSN1, L1TD1, UBE2E3, CDC20, PNMA1, STK17A, MT1X, MACF1, SORL1, MT1H, ETS2, IRF7, CRABP2, SST, HMGN1, BDH2, LAMP5,
CEMIP, NUP85, OLFM4, SOX17, CFI, CYP39A1, PLGRKT, IL1RAP, CCL5, ZFPM2, FKBP11, ADH5, KIAA0753, CDC42EP3, MATN2, ALDOB, MDN1, ID4, NID1, CD36, SLC7A11, CD93, DEFA6, MAGED1, ISG15,
GNAQ, REC8, MTMR11, HSPA2, PCK1, COL16A1, PODXL, HBB, PRKCH, TDP1, MSN, AOC1, TMEM50B, THY1, SERPINB2, ANXA1, CD200, IGFBP4, SEMA4C, KCNE4, IL1A, PTX3

Down-regulated or lower (247):
NRN1, OFD1, KRT23, SLC6A8, STC1, TENM1, KLHL21, HLA-DQA1, TACSTD2, ALOX15B, KIAA0040, WASL, FCRL2, GALNT7, BLNK, IDO1, GPC3, CNN3, DCAF16, YBX3, HHEX, FXR1, NEFH, CASP2, EML2,
CPM, SNX10, AKR1C2, STAP1, FOXC1, SAT1, NRCAM, E2F2, KRT15, FIG4, FABP7, CP, TMEM158, ST14, LMO4, MGP, ITPKC, CCN2, COL11A1, TRIM29, CES1, EFNB2, SLC6A14, OGFRL1, BMP2,
DEPP1, SHROOM2, SELENOP, GATA3, MSMB, DHDDS, MARK4, CRIM1, IRS2, NECTIN2, LGR5, GADD45B, CGA, GCLC, TBL1X, SOSTDC1, LIMCH1, BPGM, KHDRBS3, MPZL2, FCN3, TMBIM4, NR2F2, ICAM1, RARRES1,
TSPO, PCDH9, LITAF, BPIFA1, NFAT5, BCL7A, ZNF91, KRT19, KLHL24, SORBS2, KDM5D, SERPINF1, ALDH1A1, VCAM1, NEDD9, EIF2AK3, SPINT2, EZR, TNFSF10, STK39, CLU, TNFAIP2, PMM2, NAPA, CYB5A,
RAB11FIP1, NDRG2, NEBL, KLK3, AGAP1, RRAS, CDC5L, PROM1, CYBB, HSPA6, MAP7, APBB2, MAP2K5, COG7, ANGPT1, CCNG2, ANXA2, TMSB15A, KAZN, CNPY3, IL18, SSR3, NNMT, CLDN4, PPP1R15A,
IGF2BP3, TF, SSBP2, CCDC88A, HSPB8, CD1B, RETREG1, FPR1, CCDC86, SAMD4A, TMEM100, R3HDM4, EIF5A, GDPD5, ZNF652, EFEMP1, OPN3, MYO1E, VASP, TGFBR2, TCL1A, RELB, CHI3L2, EIF2S3, DLST,
NME4, COG5, PLEKHF2, TBC1D9, LYZ, RND3, PIP, CIAO3, GABRP, PIN1, TRPS1, KIAA0930, NKX3-1, CYB5R3, ENC1, LMO3, CADM1, ELF5, DRC9, PDE4B, SOX9, PLXNA1, HMG20B, NPIPB3, CBFA2T3,
ZBTB38, MTCL1, CLCN3, GLUL, TFCP2L1, CDKN2AIP, PLAAT1, RBM3, HNRNPL, NINJ1, S100P, SIK1, OSBPL10, TGM2, ELAVL4, NDNF, ADGRL2, HEBP2, ARL6IP5, TCF7L1, MFNG, RGCC, WIF1, HDAC9, CDC42,
OLFM1, OSMR, NDRG1, EFNA5, QRSL1, NUCB1, ACSL3, CXCL9, CYB5R2, P3H2, KLK2, SLIT2, WSB1, YPEL5, OAZ3, RAB14, NLRP2, CRYAB, EPAS1, APBA2, NT5DC2, KRT17, EFNA1, ST6GAL1, PPFIA4,
ARHGAP22, STK26, TOX3, INSR, CPD, RAB20, ANOS1, VAMP8, PDE8B, IRX5, AZGP1, FBN2, CITED2, SOD2, KDM5B, ERBB4, OTUB1, BCR, TGFA, LTF, TMEM123, MAFB
